Organism: Homo sapiens
Source: Enrichr library LINCS L1000 Chem Pert
Set type: genes differentially expressed after treatment with a drug or compound
Resource: https://clue.io/

Up-regulated or higher (14):
CBFA2T2 ADGRE5 AMDHD2 CHRDL1 CCL18 B9D2 GHR ADCY9 GNB5 ABL1 CA12 CNOT6 ERG28 CLPX

Down-regulated or lower (9):
AKR1C1, DPYD, KPNA6, LHCGR, NPEPL1, RPA1, RREB1, SOX11, WASHC3

Set: CPC006 HCC515 24H-BRD-K90999434-10.0
